Organism: Homo sapiens
Source: KnockTF
Method: differential expression after knockdown or knockout of a transcription factor or cofactor; direction is not given

Most changed genes, in the source's order (500):
TKTL1, MAEL, ADAD2, LRCH4, DPPA5, MX1, PRG2, LOX, EDN1, PLAC8, COL1A1, LAIR2, SLN, PSG3, IER3, NPTX1, LOC347411, H19, NPPB, FABP7, NNMT, UGCG, GCM1, RFTN1, PSG4,
TNFRSF1B, PLD5, CAVIN1, TIPARP, GDF3, HSD17B1, CCR7, LEFTY2, IFI6, CCN1, HPGD, NDRG1, LMCD1, LCP1, STMN2, VIM, PFKFB3, GDF15, CA12, LTBP2, FRMD6, CCKBR, FLNC, CHCHD10, ACSL4,
CCN2, PAM, COL17A1, TDRD12, GPRC5C, CSF3R, COL7A1, MID1IP1, MAP1LC3C, KLHL35, SLC2A14, DUSP5, SYCP2, CA2, SLC39A8, GATA2, MAFB, BOLL, CYRIA, COL16A1, NBPF10, MGAT4A, HMOX1, PLAT, ZNF750,
TGFBR2, SPARCL1, FST, H2BC12, CA3, PSG9, SLC40A1, CLEC1A, SUSD2, ZBED2, SGK1, TGFB1I1, GRAMD2B, LLGL1, KRT17, HTRA1, SNORA12, MSX1, IGFBP7, CD248, SFN, CEBPA, PDGFC, DNMT3L, COL5A1,
HOPX, PALM, CAV1, MAOA, KLF6, TM4SF1, SLC16A3, FYB1, MMP23B, NAALAD2, CKB, CYP1B1, MIR503HG, TP63, LRRN4, OXTR, S100A3, CDH2, FBN3, REEP1, DDIT4, PCSK5, TENT5A, THBS3, MYL7,
SOX21, LEFTY1, ARHGAP28, HSPB8, SLC13A4, SLC16A6, DLX3, CDH10, SLC30A1, ZNF185, TERF1, ISM2, ACTG2, QPCT, SLC1A3, P4HA2, SLC49A4, GFOD1, COBLL1, ZNF395, NLRP7, IRX3, DUSP1, SYDE1, RAB3IL1,
CPE, MSN, FOSB, ISG15, SERPINE2, HTRA4, BCAR4, TIMP3, AUTS2, NLRP2, SOX2, PPP1R18, COL18A1, CTHRC1, TGFBI, COL4A2, HEY1, AADAT, CDKN1C, TNIP1, LOC644936, DENND2A, IRF9, TRIB3, SLC7A8,
COL1A2, SMPDL3A, MAMDC2, HSF2BP, TMEM51, TRPV2, FBXO32, SERPINE1, S100A6, SH3PXD2A, ALPK2, APOA2, LGALSL, EOMES, TNFRSF12A, COL6A3, PLEKHO1, CCND3, PPFIBP2, ZFP90, SOWAHA, FZD2, LGALS1, DAB2, ZNF521,
PGF, TGFBR3, IGFBP2, H2AC6, CEBPB, GHR, BNIP3L, CKLF, ADGRG1, TGM2, LRRC32, PDLIM7, RIMS2, KRT80, PLEKHG4, ESRRG, NODAL, PRSS23, C1QTNF6, GLIPR1, S100P, CRH, JUN, GAGE12J, PLPP3,
TMEM178A, DDAH1, GLDC, CD44, FGGY, IMPA2, FLNB, OAZ2, PLSCR3, GADD45G, CDH5, NUPR1, TOMM34, LYPD5, OCIAD2, CER1, CTSL, CYP26A1, TUBB6, DKK4, SPNS2, SLC2A1, FAM111A, CLIP3, INHBE,
LYPD3, MXD4, OLFML2A, CEBPD, NKD2, DOCK11, OSBPL1A, DYNLRB1, FHDC1, APOA1, NSMF, PLOD2, RRAS, RAB32, PSG2, TSPAN6, ZCWPW1, MAP1B, TRAM2, GPKOW, FABP5, TGFB2, COTL1, ANKS1A, EBI3,
TGM1, ADAMTS1, CCNE1, CDKN2B, ESAM, LRATD2, PHLDA1, RELL1, CNN1, ABCA7, BLVRA, ATP9A, DNAJC15, LPP, IDH2, RBM47, NES, MBNL3, ELMOD1, RIMS3, IFI27, MMP9, IL32, IL13RA1, VGLL1,
ITPRIPL2, SIAH1, IFITM1, MACROH2A2, ITGA2, RGS10, SOX11, MYCN, UBE2J1, MMP12, SPPL2A, NCALD, TNC, AVPI1, LAD1, TDRD9, NBL1, STC1, DDIT4L, TIMP2, TRIM24, PLEKHF1, SDC4, CDH11, NEK6,
ITGAV, RND3, RPL29, DNAJB9, MYH9, AP1S2, LINGO1, HELZ, STAT1, KRT23, NOTCH3, HS3ST3A1, WDR54, ZDHHC19, RBM46, CCND1, SVIL, RGS20, LYPD6B, RNY4, UBE2T, NGF, EGLN3, GADD45B, AXL,
LGALS13, MEGF6, LYPD4, ABHD5, PYGL, GAS6, EXT1, RGS16, UHRF1, SLC7A4, CEP85, SNX5, NSMCE1, EFNA1, CDK6, ZFP36L1, APLNR, EMP3, CYP11A1, MLF1, COLEC12, HLA-G, RHOQ, CACNB3, NETO2,
SEMA6A, SLC22A11, KRCC1, GTF2B, PTK7, RHOB, TAGLN, NUTF2, PEAR1, FOXO4, ACTC1, APOC1, LYPD6, IRAK2, NRBP2, KIF5C, CXCL12, MPP1, ODZ3, COL4A1, RAB9A, PFKFB4, TMBIM1, ITLN2, THBS2,
ENO2, VGF, IQGAP2, ANKRD1, EVI5L, GLIPR2, CAVIN3, HBEGF, HES4, HACD1, MAP1LC3A, NUAK1, CAV2, DACT1, SCARNA8, VTCN1, RAB17, ALS2, GCLM, RDH10, TFAP2C, AOC1, ANXA2P1, RIC8A, ACSS2,
OSBPL10, FAM107B, PRRG2, CLMP, CSF1R, CLOCK, SH3BGRL3, ARHGEF3, ZNF165, RNF212, TNF, PGM2L1, MN1, EPB41L3, TAGLN2, EIF4G2, RNF145, P4HA1, CLSTN2, SLC7A2, COL3A1, OPTN, LIPG, FOXJ2, GPER1,
ACTA2, TLCD3A, TMEM154, RIPOR2, RSL1D1, LAMTOR5, EIF2B2, XKR4, MYL4, TNFAIP8, PSG6, FXYD6, TLN1, RBP1, FZD9, CEACAM1, DENND10, SNX2, MIXL1, TLN2, LOC439949, CYB5R1, NT5C2, ITGA5, CSRP1,
TP53I3, TMEM98, DCTN5, TGIF2, AHCYL1, ALDOA, SLC12A2, CHST15, CHCHD4, SLC29A4, SLC30A7, SRM, CTCFL, IVNS1ABP, PMEPA1, TMEM144, SLC38A9, SALL4, PSG5, ZNF608, PODXL, SIRPA, CLDN11, ARAP3, RCAN1

Perturbed factor: ARNT (DataSet_01_307)
